Organism: Homo sapiens
Source: Harmonizome dataset LINCS L1000 CMAP Signatures of Differentially Expressed Genes for Small Molecules
Set type: small molecule perturbation
Association: gene-small molecule associations by differential expression of gene following small molecule perturbation
Measurement: gene expression by L1000 assay

Increased expression (70):
- 1060P11.3
- ALDH2 (aldehyde dehydrogenase 2 family member)
- ALOX5 (arachidonate 5-lipoxygenase)
- ASNS (asparagine synthetase (glutamine-hydrolyzing))
- ATP2B1 (ATPase plasma membrane Ca2+ transporting 1)
- AUTS2 (activator of transcription and developmental regulator AUTS2)
- C5AR1 (complement C5a receptor 1)
- CD163 (CD163 molecule)
- CD52 (CD52 molecule)
- CDA (cytidine deaminase)
- CEMIP (cell migration inducing hyaluronidase 1)
- CFD (complement factor D)
- CHST2 (carbohydrate sulfotransferase 2)
- CLU (clusterin)
- COL5A1 (collagen type V alpha 1 chain)
- COTL1 (coactosin like F-actin binding protein 1)
- CTSB (cathepsin B)
- CTSS (cathepsin S)
- CXCL8 (C-X-C motif chemokine ligand 8)
- CYTIP (cytohesin 1 interacting protein)
- DDHD2 (DDHD domain containing 2)
- DDIT4 (DNA damage inducible transcript 4)
- DDX17 (DEAD-box helicase 17)
- DNAJB1 (DnaJ heat shock protein family (Hsp40) member B1)
- DUSP1 (dual specificity phosphatase 1)
- DUSP2 (dual specificity phosphatase 2)
- DUSP5 (dual specificity phosphatase 5)
- ELANE (elastase, neutrophil expressed)
- FCN1 (ficolin 1)
- FOLR1 (folate receptor alpha)
- FOSB (FosB proto-oncogene, AP-1 transcription factor subunit)
- FTH1 (ferritin heavy chain 1)
- H2AC6 (H2A clustered histone 6)
- HMOX1 (heme oxygenase 1)
- HP (haptoglobin)
- IL1R1 (interleukin 1 receptor type 1)
- INSIG1 (insulin induced gene 1)
- KLF4 (KLF transcription factor 4)
- LBH (LBH regulator of Wnt signaling pathway)
- LCN2 (lipocalin 2)
- LEF1 (lymphoid enhancer binding factor 1)
- LPIN2 (lipin 2)
- LSM1 (LSM1 homolog, mRNA degradation associated)
- LY75 (lymphocyte antigen 75)
- MCOLN1 (mucolipin TRP cation channel 1)
- NEFH (neurofilament heavy chain)
- P4HA2 (prolyl 4-hydroxylase subunit alpha 2)
- PHLDA1 (pleckstrin homology like domain family A member 1)
- PIP5K1B (phosphatidylinositol-4-phosphate 5-kinase type 1 beta)
- PLAUR (plasminogen activator, urokinase receptor)
- PRKCB (protein kinase C beta)
- PSAT1 (phosphoserine aminotransferase 1)
- RBP4 (retinol binding protein 4)
- RCN3 (reticulocalbin 3)
- RGCC (regulator of cell cycle)
- S100A12 (S100 calcium binding protein A12)
- S100A8 (S100 calcium binding protein A8)
- SEL1L3 (SEL1L family member 3)
- SELENBP1 (selenium binding protein 1)
- SIK1 (salt inducible kinase 1)
- SLC2A3 (solute carrier family 2 member 3)
- SLC7A11 (solute carrier family 7 member 11)
- SLC7A8 (solute carrier family 7 member 8)
- SLPI (secretory leukocyte peptidase inhibitor)
- SNAI2 (snail family transcriptional repressor 2)
- TREM1 (triggering receptor expressed on myeloid cells 1)
- TXNIP (thioredoxin interacting protein)
- UAP1 (UDP-N-acetylglucosamine pyrophosphorylase 1)
- XYLT1 (xylosyltransferase 1)
- YPEL5 (yippee like 5)

Decreased expression (41):
- ARMCX1 (armadillo repeat containing X-linked 1)
- CCDC86 (coiled-coil domain containing 86)
- CD58 (CD58 molecule)
- CDKN1B (cyclin dependent kinase inhibitor 1B)
- CPE (carboxypeptidase E)
- CXADR (CXADR cell adhesion molecule)
- DDX47 (DEAD-box helicase 47)
- FHL1 (four and a half LIM domains 1)
- FZD6 (frizzled class receptor 6)
- GATA3 (GATA binding protein 3)
- GOLGA8H (golgin A8 family member H)
- GRB7 (growth factor receptor bound protein 7)
- GREM1 (gremlin 1, DAN family BMP antagonist)
- GUCY1A1 (guanylate cyclase 1 soluble subunit alpha 1)
- HES1 (hes family bHLH transcription factor 1)
- MTUS1 (microtubule associated scaffold protein 1)
- MYBPC1 (myosin binding protein C1)
- MYL6B (myosin light chain 6B)
- NFIB (nuclear factor I B)
- NPRL2 (NPR2 like, GATOR1 complex subunit)
- NPY1R (neuropeptide Y receptor Y1)
- OXA1L (OXA1L mitochondrial inner membrane insertase)
- PCCB (propionyl-CoA carboxylase subunit beta)
- PDLIM3 (PDZ and LIM domain 3)
- PGAP3 (post-GPI attachment to proteins phospholipase 3)
- PLN (phospholamban)
- POSTN (periostin)
- PTGER4 (prostaglandin E receptor 4)
- PWP1 (PWP1 homolog, endonuclein)
- RALGDS (ral guanine nucleotide dissociation stimulator)
- RFTN1 (raftlin, lipid raft linker 1)
- RGS5 (regulator of G protein signaling 5)
- SPARC (secreted protein acidic and cysteine rich)
- SPINK1 (serine peptidase inhibitor Kazal type 1)
- TFF1 (trefoil factor 1)
- THAP11 (THAP domain containing 11)
- TIMM9 (translocase of inner mitochondrial membrane 9)
- TJP2 (tight junction protein 2)
- TSPAN7 (tetraspanin 7)
- ZDHHC11 (zDHHC palmitoyltransferase 11)
- ZNF512B (zinc finger protein 512B)

Set: BRD-K36772364_8-{[2-oxo-2-(1-pyrrolidinyl)ethyl]thio}quinoline_MCF7_6.0_h_10.0_um
